Gene list: CPC006 HCC515 24H-ku 0060648 trihydrochloride-10.0
Species: Homo sapiens
Database: Enrichr library LINCS L1000 Chem Pert
Set type: genes differentially expressed after treatment with a drug or compound
Resource: https://clue.io/

Up-regulated or higher (153):
A4GALT, AASS, ABCA1, ABI2, ABI3BP, ABL1, ACOX1, ACOX3, ADCYAP1, ADGRL4, ADRA1A, AKR1C2, ALDH3A2, AMDHD2, AMOT, AMT, AMZ2, ANGEL2, ANK1, ANP32A, APOBEC3A, ARHGAP12, ARHGAP28, ATN1, BABAM2,
BATF, BAX, BCL7C, BNC2, C2orf68, CA12, CACNA1D, CALD1, CAMK2B, CAPN10, CARD10, CBFA2T2, CBLL1, CCNA2, CCND2, CD40, CDHR1, CDK4, CDS2, CEP104, CEP97, CFAP45, CFH, CHRDL1, CHRND,
CIZ1, CLCN7, CLEC4A, CLN3, CLPX, CLTA, COG5, COL1A1, COL6A3, COPS7B, COPS8, CPB2, CRH, CRISP1, CS, CSAD, CTAGE11P, CXCL11, CXCL5, CYBB, CYP1A2, CYP2E1, CYP2R1, CYP39A1, DLGAP1,
DLGAP4, DNMT1, DNMT3L, DPM2, DST, DSTNP2, DTL, DUSP22, EDA, EI24, EMILIN1, EP300, EP400, EPS15, ESM1, ETV2, EYA1, FAM174C, FAM182B, FAM53C, FGF12, FOSL2, FOXN3, FSD1, FZD9,
GALR2, GHR, GNB5, GZMH, HBS1L, HEG1, HIGD1A, HIGD1B, HIGD2A, HLA-F-AS1, HMGXB4, HSPH1, HUS1, ICAM2, IGHM, ITGAE, KANSL1L, LOXL1, MBNL2, MXI1, NAXD, NOTCH1, NR0B1, NR0B2, OAT,
ODR4, P4HA2, PACSIN3, PKP3, PLPBP, PMM2, PNP, POLD4, PPFIBP1, PRLH, PROS1, PTGES, PTK2B, PTPN12, RAD50, SCCPDH, SEPTIN6, SPP1, STK10, SYNGR3, TAF1A, TAX1BP1, TCP11L1, TCTN1, TRAP1,
TRIM13, VCAM1, XK

Down-regulated or lower (185):
ABHD2, ABHD4, ACRV1, ACSBG1, ACTB, ADAM5, ADAMTS9, ADCY1, ADCY2, ADGRB3, ADGRE3, AKR1C1, AKT1, ALAD, ALDH6A1, ALOX12, ALOX12B, ALX3, AMBRA1, AMD1, AMH, ANKHD1, ANKLE2, ANKRD12, AP3D1,
APAF1, APP, AQP1, ARF1, ARHGAP25, ARHGAP26, ARL1, ARL4A, ARL4C, ARSB, ASGR1, ASIC2, ASMT, ASNS, ASS1, ASTN1, ASXL1, ATP1A1, ATP5PD, AURKA, BABAM2, BACH1, BCKDK, BCL2L10, BCL6,
BOP1, BUB1, C22orf31, C7, C8A, CBS, CCDC15, CCNH, CCT5, CCZ1, CD24, CD6, CDC27, CDC42EP2, CDH18, CDKL5, CDKN2D, CEP85, CES3, CETP, CHD9, CHRNA4, CHST3, CIAO3, CLDN7,
CNOT4, COA1, COL10A1, COL11A1, COL16A1, CYP1A1, DAXX, DCAKD, DDOST, DDR1, DDX49, DEGS1, DGKA, DLG1, DPP6, DSC3, DSCC1, DTNB, DUSP3, DVL2, EED, EIF4EBP1, EMC7, EPHB1, FAM13A,
FAM149B1, FAM50A, FERMT2, FGF18, FLJ11292, FOLH1, FPGT, FRAT1, FRAT2, FUBP1, FXYD3, GABRG2, GATA3, GDF2, GDI2, GFI1B, GGTLC2, GIP, GK, GMIP, GNAS, GPD2, GPR161, GPX7, GRIA3,
GTF2A1, GTPBP4, GUCY1A2, H2AC4, H2AC6, H2AC8, H3C11, HAMP, HLA-DMA, HLA-DRA, HROB, IARS2, IKBKE, IL1B, IPO9, JMJD6, KHDC4, KIF14, KNL1, LDB3, LINC00574, LINC01565, LSR, MACF1, MTCL1,
MVB12B, MYBL2, NR1H2, NRCAM, OXCT1, PAICS, PARP2, PCM1, PDE4DIP, PHKB, PIP4K2B, PTPRC, PUF60, RPN1, RPS6, SACK1E, SH3BP5, SHB, SLC37A4, SMNDC1, STAT5B, TCERG1, THAP11, TIMM10B, TIMM17B,
TIMM9, TOP2A, TP53BP1, TRAM2, TRAPPC6A, UBE3C, URI1, XBP1, YJU2, ZC2HC1C
